# CRCGN012_HEPG2_24H:F07

Organism: Homo sapiens
Source: Harmonizome dataset Carcinogenome Chemical Perturbation Carcinogenicity Signatures
Set type: small molecule perturbation
Association: gene-small molecule perturbation associations by differential expression of gene following small molecule perturbation
Measurement: gene expression by L1000 assay

DMSO perturbation at 24 h in HEPG2 (Carcinogenome)

Increased expression (29):
- ADGRE5 (adhesion G protein-coupled receptor E5)
- INPP4B (inositol polyphosphate-4-phosphatase type II B)
- CYCS (cytochrome c, somatic)
- E2F2 (E2F transcription factor 2)
- CSK (C-terminal Src kinase)
- CBR3 (carbonyl reductase 3)
- BZW2 (basic leucine zipper and W2 domains 2)
- CHMP6 (charged multivesicular body protein 6)
- UBQLN2 (ubiquilin 2)
- ABHD6 (abhydrolase domain containing 6, acylglycerol lipase)
- CHN1 (chimerin 1)
- GPER1 (G protein-coupled estrogen receptor 1)
- MELK (maternal embryonic leucine zipper kinase)
- BTK (Bruton tyrosine kinase)
- PIP4K2B (phosphatidylinositol-5-phosphate 4-kinase type 2 beta)
- PTK2 (protein tyrosine kinase 2)
- AMDHD2 (amidohydrolase domain containing 2)
- IKBKE (inhibitor of nuclear factor kappa B kinase subunit epsilon)
- DYRK3 (dual specificity tyrosine phosphorylation regulated kinase 3)
- VPS28 (VPS28 subunit of ESCRT-I)
- SKIC2 (SKI2 subunit of superkiller complex)
- ADGRG1 (adhesion G protein-coupled receptor G1)
- ZNF589 (zinc finger protein 589)
- PLSCR1 (phospholipid scramblase 1)
- FCHO1 (FCH and mu domain containing endocytic adaptor 1)
- TEFM (transcription elongation factor, mitochondrial)
- MAMLD1 (mastermind like domain containing 1)
- LCN2 (lipocalin 2)
- PMM2 (phosphomannomutase 2)

Decreased expression (22):
ST6GALNAC2 CDC20 TARBP1 DHRS7 NGRN HSD17B11 GNAS ZNF586 UGDH ARID5B TP53BP2 VAT1 ADI1 CD320 PLEKHG6 GDPD5 GLOD4 FOS APOD NVL DNAJB6 CD177
